Organism: Homo sapiens
Source: Enrichr library LINCS L1000 Chem Pert
Set type: genes differentially expressed after treatment with a drug or compound
Resource: https://clue.io/

Up-regulated or higher (70):
- UBXN7 (UBX domain protein 7)
- CDH3 (cadherin 3)
- LOC100272216
- P4HA2 (prolyl 4-hydroxylase subunit alpha 2)
- DNAJB1 (DnaJ heat shock protein family (Hsp40) member B1)
- HSPA2 (heat shock protein family A (Hsp70) member 2)
- NFAT5 (nuclear factor of activated T cells 5)
- ABCC5 (ATP binding cassette subfamily C member 5)
- RARRES1 (retinoic acid receptor responder 1)
- CCNG1 (cyclin G1)
- EGF (epidermal growth factor)
- DDX17 (DEAD-box helicase 17)
- WFDC2 (WAP four-disulfide core domain 2)
- PCCA (propionyl-CoA carboxylase subunit alpha)
- FOXO4 (forkhead box O4)
- TMEM45A (transmembrane protein 45A)
- PLEKHB1 (pleckstrin homology domain containing B1)
- NEDD4L (NEDD4 like E3 ubiquitin protein ligase)
- MAOA (monoamine oxidase A)
- GBE1 (1,4-alpha-glucan branching enzyme 1)
- CCN2 (cellular communication network factor 2)
- CD163 (CD163 molecule)
- MXI1 (MAX interactor 1, dimerization protein)
- TXNIP (thioredoxin interacting protein)
- SF3B1 (splicing factor 3b subunit 1)
- SOCS2 (suppressor of cytokine signaling 2)
- BBX (BBX high mobility group box domain containing)
- HSPA6 (heat shock protein family A (Hsp70) member 6)
- EPCAM (epithelial cell adhesion molecule)
- DIAPH2 (diaphanous related formin 2)
- IRS2 (insulin receptor substrate 2)
- PAN2 (poly(A) specific ribonuclease subunit PAN2)
- OBSL1 (obscurin like cytoskeletal adaptor 1)
- HSD17B11 (hydroxysteroid 17-beta dehydrogenase 11)
- RCN1 (reticulocalbin 1)
- SULT1A1 (sulfotransferase family 1A member 1)
- SNHG32 (small nucleolar RNA host gene 32)
- HSPH1 (heat shock protein family H (Hsp110) member 1)
- EXOSC4 (exosome component 4)
- DDIT4 (DNA damage inducible transcript 4)
- IGFBP3 (insulin like growth factor binding protein 3)
- BNIP3L (BCL2 interacting protein 3 like)
- ROBO1 (roundabout guidance receptor 1)
- CRYZ (crystallin zeta)
- FXR1 (FMR1 autosomal homolog 1)
- MINDY1 (MINDY lysine 48 deubiquitinase 1)
- EGFL6 (EGF like domain multiple 6)
- ZBTB38 (zinc finger and BTB domain containing 38)
- NOTCH2NLA (notch 2 N-terminal like A)
- HSPA1A (heat shock protein family A (Hsp70) member 1A)
- BPIFA1 (BPI fold containing family A member 1)
- SECISBP2L (SECIS binding protein 2 like)
- COBL (cordon-bleu WH2 repeat protein)
- COL4A5 (collagen type IV alpha 5 chain)
- H3-3B (H3.3 histone B)
- NUCB2 (nucleobindin 2)
- HSP90B1 (heat shock protein 90 beta family member 1)
- HSBP1 (heat shock factor binding protein 1)
- P4HA1 (prolyl 4-hydroxylase subunit alpha 1)
- GOLGB1 (golgin B1)
- ARHGAP29 (Rho GTPase activating protein 29)
- ENO2 (enolase 2)
- SCGB1A1 (secretoglobin family 1A member 1)
- KLHL24 (kelch like family member 24)
- SELENOP (selenoprotein P)
- APOD (apolipoprotein D)
- CES1 (carboxylesterase 1)
- PFKM (phosphofructokinase, muscle)
- MID1 (midline 1)
- PFN2 (profilin 2)

Down-regulated or lower (65):
- AK4 (adenylate kinase 4)
- AURKB (aurora kinase B)
- BOP1 (BOP1 ribosomal biogenesis factor)
- BRCA1 (BRCA1 DNA repair associated)
- CCDC85B (coiled-coil domain containing 85B)
- CCND1 (cyclin D1)
- CCNE2 (cyclin E2)
- CDC25A (cell division cycle 25A)
- CDK4 (cyclin dependent kinase 4)
- CENPU (centromere protein U)
- CKLF (chemokine like factor)
- CLTB (clathrin light chain B)
- CXCL14 (C-X-C motif chemokine ligand 14)
- DDX21 (DExD-box helicase 21)
- DPH2 (diphthamide biosynthesis 2)
- DTL (denticleless E3 ubiquitin protein ligase adapter)
- EGR3 (early growth response 3)
- EREG (epiregulin)
- EXOSC2 (exosome component 2)
- FABP5 (fatty acid binding protein 5)
- FANCG (FA complementation group G)
- GINS2 (GINS complex subunit 2)
- GLRX2 (glutaredoxin 2)
- H2AX (H2A.X variant histone)
- HLA-DQA1 (major histocompatibility complex, class II, DQ alpha 1)
- HLA-DQB1 (major histocompatibility complex, class II, DQ beta 1)
- ID3 (inhibitor of DNA binding 3)
- ITM2A (integral membrane protein 2A)
- JCHAIN (joining chain of multimeric IgA and IgM)
- KANK1 (KN motif and ankyrin repeat domains 1)
- KLF4 (KLF transcription factor 4)
- KRT16 (keratin 16)
- LAGE3 (L antigen family member 3)
- LSM7 (LSM7 homolog, U6 small nuclear RNA and mRNA degradation associated)
- MALL (mal, T cell differentiation protein like)
- MCM4 (minichromosome maintenance complex component 4)
- MCM5 (minichromosome maintenance complex component 5)
- MCM6 (minichromosome maintenance complex component 6)
- MCM7 (minichromosome maintenance complex component 7)
- MREG (melanoregulin)
- MRPL12 (mitochondrial ribosomal protein L12)
- MRTO4 (MRT4 homolog, ribosome maturation factor)
- MYBL2 (MYB proto-oncogene like 2)
- MYC (MYC proto-oncogene, bHLH transcription factor)
- NRIP1 (nuclear receptor interacting protein 1)
- PCNA (proliferating cell nuclear antigen)
- PEA15 (proliferation and apoptosis adaptor protein 15)
- PHLDA2 (pleckstrin homology like domain family A member 2)
- PLAT (plasminogen activator, tissue type)
- PLEKHA5 (pleckstrin homology domain containing A5)
- PNP (purine nucleoside phosphorylase)
- POLE2 (DNA polymerase epsilon 2, accessory subunit)
- POLR2E (RNA polymerase II, I and III subunit E)
- PRIM1 (DNA primase subunit 1)
- PYCR1 (pyrroline-5-carboxylate reductase 1)
- RPIA (ribose 5-phosphate isomerase A)
- S100A7 (S100 calcium binding protein A7)
- SERPINA1 (serpin family A member 1)
- SRM (spermidine synthase)
- TIAM1 (TIAM Rac1 associated GEF 1)
- TIMM8B (translocase of inner mitochondrial membrane 8 homolog B)
- TLCD3A (TLC domain containing 3A)
- TM4SF1 (transmembrane 4 L six family member 1)
- TUBA4A (tubulin alpha 4a)
- TUBB2A (tubulin beta 2A class IIa)

Set: LJP006 MCF7 24H-geldanamycin-3.33
